# IDH3B

Organism: Homo sapiens
Source: CM4AI KOLF21J CRISPRi Gene Perturbation Atlas, Harmonizome

Up-regulated genes (236):
AADACL3, ABHD18, ABRA, ACKR1, ACOD1, ADGRE3, ADH6, AFF2, ALDOB, ANXA13, ANXA2R, AP1M2, APOBEC3G, AQP7, ARFIP2, ARHGAP15, ARMC12, ATP13A5, ATP5MC3, BARX1, BCO2, BHLHA15, BIRC3, BPIFC, C17orf107,
C1GALT1C1L, C2orf78, C3orf22, C5orf46, CBLIF, CCL27, CD68, CD8A, CD8B2, CFAP97D2, CFB, CHGB, CHST5, CHST7, CLCA1, CLEC4F, CLRN2, CNBD2, CNPY1, CPLX1, CWC22, CXorf49C, CYSLTR1, DEFB134, DEFB135,
DKK1, DLL4, DRC7, DUXB, EFCAB12, EGR3, EMILIN1, EMP1, EPN1, ERMAP, ERN1, ETV3L, F13B, FAM171A2, FAM228A, FBXO39, FCER2, FGF7, FNDC9, FOXA1, FOXD1, FREY1, GABRA4, GASK1B, GATA6,
GLYATL1B, GPR156, GPR37L1, GPR75, GRXCR2, H4C12, HAO2, HAPSTR2, HCRTR2, HMGA1, HNF4A, HOPX, HRG, IGFL2, IGIP, IL2RB, ISLR2, ITGA6, ITGAD, ITPKA, JMY, KLHL41, KLHL6, KLK11, KLK15,
LAT, LCN12, LCP2, LDLR, LIAT1, LIPC, LRRC15, LRRK2, LRTM3, LTF, LY6G6D, MEIOSIN, MLKL, MMEL1, MRC1, MROH6, MSC, MYF5, MYO1A, MYZAP, NAA11, NACA2, NEUROG3, NKRF, NPIPA3,
NPR3, NR1I3, NUDC, OPRK1, OR14A2, OR2AT4, OR2T8, OR52I2, OR6A2, OR6C70, OVOL3, P2RX3, P2RY2, PATE2, PDZD9, PELP1, PFKFB3, PITX1, PLA2G12B, PLCD4, PML, PNLIPRP1, PODN, POLR1A, POTEI,
PPBP, PPDPFL, PPP1R3G, PPP4R3A, PRSS16, PRSS54, RAB40AL, RETREG1, RHO, RHOJ, RIPOR3, RSPO1, RXRG, S100Z, SAMD3, SBK3, SBSN, SCN1A, SDR16C5, SFTA2, SGK3, SHLD1, SIN3A, SLC16A2, SLC25A24,
SLC25A41, SLC30A4, SLC36A3, SLC39A8, SLC6A19, SLC9A9, SNTN, SOAT2, SOFU1, SOSTDC1, SOWAHA, SPIN3, SPINK9, SPMAP1, SPMIP10, SPRR2G, SRPX2, SSX3, SYT15, TAF4B, TAF7L, TAS2R10, TBX18, TDRD9, TEKT1,
TESC, TGM3, THEM5, THEMIS, TLE7, TLR6, TMEM255A, TMEM35A, TMIE, TNFRSF13B, TNFRSF19, TPPP, TRADD, TREH, TTC9B, TTLL12, TTLL4, TUBB8, TWIST1, TYR, UMODL1, URM1, UTS2B, VAV1, VPS26A,
VWA5B2, WNT9B, ZBTB25, ZC3H12D, ZIC3, ZNF233, ZNF322, ZNF391, ZNF692, ZNF726, ZUP1
